Organism: Mus musculus
Source: Enrichr library Microbe Perturbations from GEO
Set type: genes differentially expressed after infection
Resource: http://www.ncbi.nlm.nih.gov/geo/

Up-regulated or higher (244):
1810009A15Rik, 3930401B19Rik, Actb, Adar, Anp32b, Apobec3, Arpc5l, Atf3, Atp5f1c, Atp5f1e, Atp5mf, Atp5pd, Atp5pf, Atrip, AU020206, AW112010, B2m, Blvrb, Iglv1, Cct5, Cd19, Cd22, Cd274, Cd37, Cd52,
Cd74, Cd79a, Cd79b, Clic1, Coro1a, Cox6a1, Cox6b1, Cox6c, Cox7a2, Cox8a, Coxfa4, Cst3, Ctsc, Ctsh, Ctss, Cxcl10, Cxcl9, Cyba, Cyc1, Cycs, Eef1a1, Eef1g, Eif3d, Eif3k, Eif5a,
Elob, Eno1, Epsti1, Erp29, Fgd2, Gbp2, Gbp3, Gbp6, Gbp7, Gbp8, Gimap4, Rps18-ps6, Gm10269, Gm10335, Gm10709, Gm12191, Gm12481, Gm12508, Rpl37rt, Gm16374, GM19974, Gm20559, GM2397, Gm3579, Gm4076,
Gm6402, Gm8225, Got2, H2-Aa, H2-Ab1, H2-D1, H2-DMa, H2-DMb1, H2-Eb1, H2-K1, H2-L, H2-M3, H2-Ob, H2-Q6, H2-Q7, H2-T23, Hck, H2ac23, Hsp90ab1, Hspd1, Ifi203, Ifi205, Ifi27l2a, Ifi30, Ifi47,
Ifit3, Igtp, Iigp1, Irf1, Irf7, Irf8, Irf9, Irgm1, Isg15, Ldha, Lgals3bp, Lgals9, LOC100044627, LOC433053, LOC630855, Ltb, Ly6d, Ly6a, Ly86, Mif, Mpeg1, Mrpl30, Mrps16, Mrto4, Ms4a4c,
Myl6, Mylip, Ndufa3, Ndufb8, Ndufc2, Nedd8, Nfkb1, Nme1, Nme2, Nop10, Nudt21, Oas1a, Oas2, Ogfr, Parp14, Parp9, Pcna, Plac8, Pml, Pnp, Polr2l, Pomp, Ppa1, Ppia, Ppp1ca,
Psma2, Psma4, Psma7, Psmb10, Psmb4, Psmb5, Psmb7, Psmb8, Psmb9, Psme1, Psme2, Ptma, Ifi209, Rack1, Ranbp1, Rbm38, Rpl11, Rpl15, Rpl18, Rpl19, Rpl21, Rpl22, Rpl23, Rpl23a, Rpl24,
Rpl26, Rpl27, Rpl27a, Rpl28, Rpl3, Rpl31-ps12, Rpl34, Rpl35, Rpl35a, Rpl36, Rpl37a, Rpl39, Rpl41, Rpl5, Rpl7a, Rplp1, Rplp2, Rps11, Rps12, Rps13, Rps15a, Rps16-ps2, Rps17, Rps2, Rps25,
Rps26, Rps27l, Rps27rt, Rps3, Rps3a1, Rps5, Rps6-ps4, Rps7, Rpsa, Rtp4, Samhd1, Scand1, Sdhb, Sec61g, Selenow, Sell, Serpina3g, Serpinb1a, Shisa5, Slc25a5, Slfn2, Slfn8, Snrnp27, Snrpd2, Stat1,
Sumo2, Swap70, Tap1, Tapbp, Tcp1, Tgtp1, Tmsb10, Trim21, Trim30a, Tuba1a, Uba52, Ube2n, Uqcr10, Usp18, Vars1, Vdac2, Wars1, Zbp1, Zup1

Down-regulated or lower (356):
1200015M12Rik, Vsir, Actr2, Actr3, Adgre5, Aip, Alas2, Alox5ap, Amy2a4, Anapc5, Ankrd13a, Ankrd44, Anxa1, Api5, Apoe, Arhgdia, Arhgef18, Arpc2, Arpc5, Arrb2, Atf4, BC094435, Bhlhe40, Birc2, Blnk,
Brd2, Brpf1, Btg1, Btg2, Camp, Capza1, Cbfb, Cbx4, Ccl4, Ccl5, Ccni, Ccnl1, Ccnl2, Ccr6, Ccr7, Cd14, Cd177, Cd28, Cd3g, Cd44, Cd83, Chchd2, Chil3, Clec7a, Clk1,
Clptm1, Cox7a2l, Cr2, Crlf3, Csf3r, Ctsd, Cxcl2, Cxcr4, Cytip, Dazap2, Ddx3x, Ddx5, Dgat1, Dgka, Dgkz, Diaph1, Dnajb9, Dpf2, Dstn, Dusp1, Dusp10, Dusp2, Dusp6, E430024C06RIK, Efhd2,
Egr1, Eif1, Eif3f, Eif4a2, Eif4g2, Eif5, Elane, Elovl5, Emb, Emp3, Erdr1x, Ero1a, Ets1, Ezr, Fam107b, Fbxo33, Fcer1g, Flna, Fos, Foxo1, Foxp1, Fpr2, Fth1, Fxyd5, Fyb1,
Gdi2, H3f5, Gm13363, Gm13430, GM19558, GM20253, Gm2710, Gm3150, Gm5805, Gmfg, Gnai2, Gpsm3, Gpx1, Gramd1a, Gramd2b, Grina, Grk2, Grn, Gsn, Gsr, Gstp1, Gzma, H1f2, H2az1, H3f3a,
H3f3b, Hba-a2, Hbb-b1, Hcst, Herpud1, Hexa, Hexim1, Hmgb1, Hmgn2-ps1, Hnrnph1, Hnrnpk, Hnrnpu, Hnrnpul1, Hp, Hsp90aa1, Hspa1b, Ier2, Ifitm1, Ifitm2, Ifitm6, Ifngr1, Ifrd1, Igfbp4, Igh-VJ558, Ighg,
Ighg1, Ighg2b, Igkj1, Igkv8-30, Il1b, Il1r2, Il7r, Iqgap1, Itgb2, Itm2b, Itpkb, Jchain, Jmjd1c, Junb, Jund, Klf2, Klra3, Klrd1, Lamp1, Laptm4a, Laptm5, Lat, Lbr, Lcn2, Lcp1,
Lgals3, Lilrb4a, Limd2, LOC100048552, LOC100503055, LOC100503721, LOC100504949, Lrg1, Ltf, Luc7l2, Lypla2, Lyz1, Lyz2, Macf1, Map1lc3b, Matr3, Mbnl1, Mcl1, Mef2d, Mknk2, Mmp8, Mmp9, Mpo, Mrfap1, Ms4a1,
Msrb1, Mycbp2, Myh9, Myo1g, Ncf4, Neat1, Nfkbia, Ngp, Npc2, Ear2, Nr4a1, Oat, Oaz1, Oser1, Pabpc1, Pabpn1, Pcbp2, Pdcd4, Pds5a, Per1, Pfn1, Pgls, Pglyrp1, Gpi1, Plaur,
Plbd1, Plk2, Polr2m, Pom121, Ppp2r1a, Ppp2r5a, Prdx6, Prr13, Prtn3, Psap, Psenen, Psma3, Ptbp3, Ptp4a2, Ptpn6, Ptprc, Pttg1, Pygl, Pygo2, Rac2, Rap1b, Rasa3, Rbm3, Rchy1, Rela,
Retreg1, Rgcc, Rgs1, Rgs2, Rhob, Rilpl2, Rnf130, Rpa1, Rpl10, Rpl10a, Rpl12, Rpl13a, Rpl14, Rpl17-ps10, Rpl17-ps9, Rpl22l1, Rpl38, Rpl4, Rpl6, Rpl7, Rpl8, Rps15, Rps21, Rps24, Rps4x,
Rps8, Rsrp1, S100a11, S100a6, S100a8, S100a9, S1pr1, S1pr4, Saraf, Sash3, Satb1, Scd1, Selenok, Selenop, Selplg, Septin9, Serinc3, Sf1, Sf3b1, Sgk1, Sh3bgrl3, Sidt2, Skil, Slc20a1, Slc25a3,
Slc25a37, Slc2a3, Slc38a2, Slc40a1, Slfn4, Slpi, Smad7, Smpdl3a, Snrpe, Snx17, Sorl1, Sqstm1, Srgn, Srsf5, Srsf6, Stard7, Stk17b, Stk38, Stt3b, Sun2, Tcf7, Tent5c, Tff1, Tgfbi, Tkt,
Tma7, Tmsb4x, Tnfaip3, Top1, Tpm4, Tprg1l, Tcra, Trav9d-3, Trem3, Trim33, Tsc22d3, Tspan13, Tuba4a, Txnip, Tyrobp, Ubc, Ube2b, Ubl3, Ugcg, Vdac3, Vps37b, Wasf2, Wfdc21, Xlr4c, Xpo7,
Ythdc1, Ywhab, Zfand6, Zfp36l1, Zfp36l2, Zfp622

Gene set: Plasmodium chabaudi_mouse_white blood cells (WBCs) from spleen_GDS2524_microbe:184
Study: GDS2524
